# AA-27-LG62_1uM

Organism: Homo sapiens
Source: Harmonizome dataset NIBR DRUG-seq U2OS MoA Box Gene Expression Profiles
Set type: drug perturbation
Association: gene-drug perturbation associations by differential expression of gene following drug perturbation
Measurement: gene expression by RNA-seq

Dose=1uM, Raloxifene, ENG Expression Enhancers;ACVRL1 Expression Enhancers;Selective Estrogen Receptor Modulators (SERM) targeting ENG (Novartis, 5035)

Increased expression (12):
- MYL2 (myosin light chain 2)
- NME4 (NME/NM23 nucleoside diphosphate kinase 4)
- RPS2 (ribosomal protein S2)
- SH3BGRL3 (SH3 domain binding glutamate rich protein like 3)
- MT1E (metallothionein 1E)
- YBX3 (Y-box binding protein 3)
- PPP1R14B (protein phosphatase 1 regulatory inhibitor subunit 14B)
- RPL29 (ribosomal protein L29)
- RACK1 (receptor for activated C kinase 1)
- AURKAIP1 (aurora kinase A interacting protein 1)
- HRNR (hornerin)
- PYCR1 (pyrroline-5-carboxylate reductase 1)

Decreased expression (18):
DHRS2, CLTA, NPC2, DDIT4, MAGED1, LAMTOR4, RRM2, ARL6IP1, KRT17, UBE2C, KRT10, AKR7A2, ERG28, GSN, STMN1, NIPSNAP3A, HNRNPD, IDH2

Link: https://pubchem.ncbi.nlm.nih.gov/compound/5035
